Organism: Homo sapiens
Source: Harmonizome dataset Tahoe Therapeutics Tahoe 100M Perturbation Atlas
Set type: drug perturbation
Association: gene-drug perturbation associations by differential expression of gene following drug perturbation
Measurement: gene expression by RNA-seq

Increased expression (100):
SPARC TRIO IGFBP3 PODXL SERPINE1 KCNMA1 ABCA1 SLC39A11 ADAMTS6 DLG1 CDH13 EGFR COL5A1 ATP13A3 SIPA1L3 LOX FBXL7 LDHA UAP1 BHLHE40 FLNB MSN SLC5A3 MDM2 NAV2
FNDC3B AKT3 RUNX1 PBX3 RPS6KA2 SEPTIN9 DIP2C POTEF PRELID2 AKAP12 PALM2AKAP2 HDAC9 CACNA2D3 AGAP1 AUTS2 GLS2 CD109 HIVEP2 C1D TLE4 NCOR2 NBAS MTR DCBLD2 DST
PPFIBP1 GBE1 YEATS2 YWHAQ TAOK1 NDRG1 HNRNPU GOLGA4 ERRFI1 EFNA5 SMYD3 RHOA USP34 AVL9 BNIP3L NR3C1 VOPP1 MACF1 ESYT2 PCBP2 CEP170 BCL2L1 CTNNA1 TPM3 PLAT
ASCC3 HIVEP3 ANKRD36 TIMP2 PKM SP3 MYH9 ZNF148 SPIRE1 JMJD1C RBMS3 PTPN14 AFF3 COPA DPYSL2 DCAF6 CYLD FNIP1 ZMIZ1 EGLN1 MED13 ANKRD11 RNF144A PFKP SLC8A1

Decreased expression (100):
- TMSB10 (thymosin beta 10)
- HSPA5 (heat shock protein family A (Hsp70) member 5)
- MT2A (metallothionein 2A)
- VIM (vimentin)
- GAPDH (glyceraldehyde-3-phosphate dehydrogenase)
- HLA-B (major histocompatibility complex, class I, B)
- CSTB (cystatin B)
- PTMA (prothymosin alpha)
- IFITM3 (interferon induced transmembrane protein 3)
- FTL (ferritin light chain)
- S100A10 (S100 calcium binding protein A10)
- TPT1 (tumor protein, translationally-controlled 1)
- B2M (beta-2-microglobulin)
- IFIT3 (interferon induced protein with tetratricopeptide repeats 3)
- DIRAS3 (DIRAS family GTPase 3)
- SERPINE2 (serpin family E member 2)
- HSP90B1 (heat shock protein 90 beta family member 1)
- MT1X (metallothionein 1X)
- STAT1 (signal transducer and activator of transcription 1)
- IFIH1 (interferon induced with helicase C domain 1)
- IFITM1 (interferon induced transmembrane protein 1)
- MARCKS (myristoylated alanine rich protein kinase C substrate)
- SAMD9 (sterile alpha motif domain containing 9)
- IER3 (immediate early response 3)
- UBC (ubiquitin C)
- GARS1 (glycyl-tRNA synthetase 1)
- MEIS2 (Meis homeobox 2)
- GNAS (GNAS complex locus)
- HLA-C (major histocompatibility complex, class I, C)
- CALM2 (calmodulin 2)
- S100A6 (S100 calcium binding protein A6)
- IFI16 (interferon gamma inducible protein 16)
- MX2 (MX dynamin like GTPase 2)
- CD44 (CD44 molecule (IN blood group))
- COL3A1 (collagen type III alpha 1 chain)
- RPL36 (ribosomal protein L36)
- SLC38A1 (solute carrier family 38 member 1)
- SCD (stearoyl-CoA desaturase)
- KDM3A (lysine demethylase 3A)
- LMNA (lamin A/C)
- TMSB4X (thymosin beta 4 X-linked)
- CAVIN1 (caveolae associated protein 1)
- FBN1 (fibrillin 1)
- RPLP1 (ribosomal protein lateral stalk subunit P1)
- S100A11 (S100 calcium binding protein A11)
- RSAD2 (radical S-adenosyl methionine domain containing 2)
- RPL32 (ribosomal protein L32)
- CALM1 (calmodulin 1)
- LGALS1 (galectin 1)
- ARL6IP1 (ARL6 interacting reticulophagy regulator 1)
- HLA-E (major histocompatibility complex, class I, E)
- KLF6 (KLF transcription factor 6)
- TXNIP (thioredoxin interacting protein)
- IFI6 (interferon alpha inducible protein 6)
- DNAJC1 (DnaJ heat shock protein family (Hsp40) member C1)
- S100A9 (S100 calcium binding protein A9)
- AHNAK (AHNAK nucleoprotein)
- RPS19 (ribosomal protein S19)
- NPR2 (natriuretic peptide receptor 2)
- ID1 (inhibitor of DNA binding 1)
- YWHAB (tyrosine 3-monooxygenase/tryptophan 5-monooxygenase activation protein beta)
- RPL12 (ribosomal protein L12)
- HMGB2 (high mobility group box 2)
- PRSS23 (serine protease 23)
- MKI67 (marker of proliferation Ki-67)
- RPL28 (ribosomal protein L28)
- RPL23 (ribosomal protein L23)
- IRF2BP2 (interferon regulatory factor 2 binding protein 2)
- FAM162A (family with sequence similarity 162 member A)
- TUBB (tubulin beta class I)
- CANX (calnexin)
- SERF2 (small EDRK-rich factor 2)
- CCL5 (C-C motif chemokine ligand 5)
- UBE2O (ubiquitin conjugating enzyme E2 O)
- SLC25A37 (solute carrier family 25 member 37)
- PSMA2 (proteasome 20S subunit alpha 2)
- ARPC2 (actin related protein 2/3 complex subunit 2)
- NUCKS1 (nuclear casein kinase and cyclin dependent kinase substrate 1)
- P4HA2 (prolyl 4-hydroxylase subunit alpha 2)
- PDIA4 (protein disulfide isomerase family A member 4)
- MYL12B (myosin light chain 12B)
- HMGB1 (high mobility group box 1)
- PNRC1 (proline rich nuclear receptor coactivator 1)
- LY6E (lymphocyte antigen 6 family member E)
- SEC61G (SEC61 translocon subunit gamma)
- YWHAZ (tyrosine 3-monooxygenase/tryptophan 5-monooxygenase activation protein zeta)
- TRIM56 (tripartite motif containing 56)
- HILPDA (hypoxia inducible lipid droplet associated)
- GNAI2 (G protein subunit alpha i2)
- CKAP4 (cytoskeleton associated protein 4)
- RPL19 (ribosomal protein L19)
- THBS2 (thrombospondin 2)
- COL1A2 (collagen type I alpha 2 chain)
- NFIX (nuclear factor I X)
- RAD21 (RAD21 cohesin complex component)
- SH3KBP1 (SH3 domain containing kinase binding protein 1)
- MXI1 (MAX interactor 1, dimerization protein)
- ATP1B1 (ATPase Na+/K+ transporting subunit beta 1)
- DKK1 (dickkopf Wnt signaling pathway inhibitor 1)
- SON (SON DNA and RNA binding protein)

Gene list: Entecavir (monohydrate)_A-172
Entecavir (monohydrate) perturbation in A-172 cell line (Tahoe Therapeutics)
